# CPC005 VCAP 6H-trimeprazine tartrate-10.0

Organism: Homo sapiens
Source: Enrichr library LINCS L1000 Chem Pert
Set type: genes differentially expressed after treatment with a drug or compound
Resource: https://clue.io/

Up-regulated or higher (31):
- ABL1 (ABL proto-oncogene 1, non-receptor tyrosine kinase)
- ADCY2 (adenylate cyclase 2)
- AKR1C1 (aldo-keto reductase family 1 member C1)
- AMZ2 (archaelysin family metallopeptidase 2)
- ANXA11 (annexin A11)
- ARHGAP25 (Rho GTPase activating protein 25)
- ARHGAP28 (Rho GTPase activating protein 28)
- ART3 (ADP-ribosyltransferase 3 (inactive))
- BAX (BCL2 associated X, apoptosis regulator)
- BCAT1 (branched chain amino acid transaminase 1)
- CA12 (carbonic anhydrase 12)
- CACYBP (calcyclin binding protein)
- CBFA2T2 (CBFA2/RUNX1 partner transcriptional co-repressor 2)
- CDK2 (cyclin dependent kinase 2)
- CORO1A (coronin 1A)
- CRY2 (cryptochrome circadian regulator 2)
- DNAJC9 (DnaJ heat shock protein family (Hsp40) member C9)
- DSG2 (desmoglein 2)
- EP400 (E1A binding protein p400)
- FGA (fibrinogen alpha chain)
- FMO2 (flavin containing dimethylaniline monoxygenase 2)
- HEG1 (heart development protein with EGF like domains 1)
- HLA-DMA (major histocompatibility complex, class II, DM alpha)
- ITPR1 (inositol 1,4,5-trisphosphate receptor type 1)
- MSH6 (mutS homolog 6)
- NAXD (NAD(P)HX dehydratase)
- NOTCH1 (notch receptor 1)
- SORBS3 (sorbin and SH3 domain containing 3)
- ZNF821 (zinc finger protein 821)
- ZNF83 (zinc finger protein 83)
- ZNF862 (zinc finger protein 862)

Down-regulated or lower (9):
- ATP2B3 (ATPase plasma membrane Ca2+ transporting 3)
- DDB1 (damage specific DNA binding protein 1)
- DNMT1 (DNA methyltransferase 1)
- EPS8 (EGFR pathway substrate 8, signaling adaptor)
- IL16 (interleukin 16)
- LIMCH1 (LIM and calponin homology domains 1)
- MAP4K5 (mitogen-activated protein kinase kinase kinase kinase 5)
- NPBWR2 (neuropeptides B and W receptor 2)
- TM4SF1 (transmembrane 4 L six family member 1)
